Organism: Homo sapiens
Source: Enrichr library LINCS L1000 Chem Pert
Set type: genes differentially expressed after treatment with a drug or compound
Resource: https://clue.io/

Up-regulated or higher (29):
- ARHGAP28 (Rho GTPase activating protein 28)
- HUS1 (HUS1 checkpoint clamp component)
- AQP1 (aquaporin 1 (Colton blood group))
- NOLC1 (nucleolar and coiled-body phosphoprotein 1)
- POU5F1P4 (POU class 5 homeobox 1 pseudogene 4)
- COL1A1 (collagen type I alpha 1 chain)
- LILRB3 (leukocyte immunoglobulin like receptor B3)
- DSG2 (desmoglein 2)
- DLGAP4 (DLG associated protein 4)
- AASS (aminoadipate-semialdehyde synthase)
- CLCN7 (Cl-/H+ antiporter 7)
- CA12 (carbonic anhydrase 12)
- ACTG1 (actin gamma 1)
- JMJD7 (jumonji domain containing 7)
- PHKB (phosphorylase kinase regulatory subunit beta)
- VAV3 (vav guanine nucleotide exchange factor 3)
- CBFA2T2 (CBFA2/RUNX1 partner transcriptional co-repressor 2)
- PTK2B (protein tyrosine kinase 2 beta)
- NOTCH1 (notch receptor 1)
- CELF2 (CUGBP Elav-like family member 2)
- ZWILCH (zwilch kinetochore protein)
- MVB12B (multivesicular body subunit 12B)
- CRY2 (cryptochrome circadian regulator 2)
- NAXD (NAD(P)HX dehydratase)
- FBXO9 (F-box protein 9)
- ZWINT (ZW10 interacting kinetochore protein)
- APOE (apolipoprotein E)
- ADH5 (alcohol dehydrogenase 5 (class III), chi polypeptide)
- SMC1A (structural maintenance of chromosomes 1A)

Down-regulated or lower (11):
CRB1, CIB2, HOXA10, ARF1, LMF2, ERG, PPIB, CACNA1I, AVEN, FUT6, CAPN10

Gene list: CPC001 PC3 6H-lylamine hydrochloride-10.0
